# ENSG00000286190

Organism: Homo sapiens
Source: CM4AI KOLF21J CRISPRi Gene Perturbation Atlas, Harmonizome

Up-regulated genes (236):
ABCA13, ADGRE3, ADH6, ADTRP, AKR1C3, ANKRD61, AQP7, ARHGAP20, ARHGAP22, ARHGEF35, ARL14EPL, ART1, ASTL, ATG12, BIN2, BIRC3, BIRC6, BTC, BTK, C11orf42, C15orf62, C19orf67, C8orf48, CACNG5, CAPN11,
CATSPERZ, CBFA2T3, CCDC190, CCDC9, CCNP, CCR10, CD19, CD1D, CD209, CD300LF, CD36, CD70, CD8B2, CD96, CEP135, CFAP47, CHAT, CHLSN, CHRM4, CNTN5, COPA, CTSO, CTXND2, CXCL1, CYB561D2,
CYP2C19, CYP4A11, CYREN, DAPL1, DDAH2, DENND1B, DOK2, DRC5, DRD4, ELL3, ENDOU, EPHA5, EPS8L2, F2RL2, FADS6, FAM120B, FAM209B, FAM216B, FCRLB, FIMP1, FKBP1B, FOLR1, FOXL1, FUBP3, FXYD7,
GABRR1, GADL1, GC, GLOD5, GOLGA6L4, GOLGA8K, GPN1, GPR61, GRB7, GSTT2B, GUCY1A1, GUCY2D, GVQW3, H2AC25, H3-5, H4C14, HLA-G, HNRNPU, HPGDS, HTR6, IL11RA, IMMP1L, ING1, INSR, ITLN2,
ITPKA, KLLN, KLRK1, LAMP3, LHFPL7, LILRA4, LILRB3, LIPC, LIPH, LITAFD, LOC102724877, LRRC31, LRRC46, LRRC66, LRRTM2, LTV1, LY6H, LYPD1, MAPK11, MAST1, MGARP, MISP, MMAA, MMP19, MPIG6B,
MS4A5, MSC, MSH6, MT1A, MYBPC3, MYF6, NAB2, NANOS2, NAP1L3, NBEAL2, NEIL3, NFILZ, NFKBIZ, NKX6-1, NLGN1, NLRP10, NPIPB9, NPPC, NRSN1, NSD2, NSG2, NXPH3, OLIG1, OLIG3, OR10A4,
OR2A1, OTOR, OVCH1, OVOL3, PADI4, PARP10, PARP9, PAX3, PCDHGB3, PCGF5, PF4V1, PFKFB1, PGM5, PIK3R6, PIP, PLA2G10, PLAAT4, PLCXD2, POMC, PRELP, PROK2, PTH, PTPN7, PTPRB, PYHIN1,
RAD54B, RASAL3, RASSF6, RHOD, RILPL1, RIPOR3, RNASE11, ROCK1, RPF1, RSPO3, SCN10A, SEC14L3, SEL1L2, SERTM2, SLC10A5, SLC16A11, SLC22A6, SLC25A45, SLC26A4, SLC35G5, SLC39A12, SLC5A8, SLC7A4, SLN, SMARCB1,
SMC1B, SMIM40, SNTA1, SNX31, SPATA31C1, SRD5A2, SSC5D, SYT15, TAS1R1, TCAP, TCHH, TDRD9, TEKT2, TIMP3, TMEM151A, TMEM233, TMIGD2, TOMM20L, TPTE, TTC16, UAP1L1, VAMP5, VPS13B, WFDC1, WFDC8,
WNT9B, ZBTB42, ZC2HC1B, ZC3H8, ZDHHC5, ZFP42, ZNF396, ZNF675, ZNF780B, ZNF831, ZWILCH
